Gene list: BRD-K52911425_GDC-0941_A375_24_h_3.33_um
Species: Homo sapiens
Database: Harmonizome dataset LINCS L1000 CMAP Signatures of Differentially Expressed Genes for Small Molecules
Set type: small molecule perturbation
Association: gene-small molecule associations by differential expression of gene following small molecule perturbation
Measurement: gene expression by L1000 assay

Increased expression (114):
RSAD2 CTSA ABLIM1 LAMA4 LPIN1 SERPINF1 ATP9A IFI6 RPS6KA2 SVIL WLS IFI27 SNHG32 RIGI WDR45 CES2 THBS2 IGF2R MANSC1 SLC6A15 LETMD1 IGFBP6 GABARAP ASS1 HMGA2
OGT IFIT1 PLEKHM1 NEAT1 HERC6 EPS8 CD55 GSDMB SSPN 1060P11.3 NELL2 NUPR1 C1RL MAFF DDX60 NOP53 MPDZ MET GOLGA8A MTUS1 TPCN1 GOLGA8H CCNB1IP1 PLCB4 BEX3
CAPN3 PBXIP1 MTMR11 IFIT3 H2BC5 CCN3 SLC25A6 NPDC1 F2RL1 CTSK EFEMP2 TGFBR3 ABCA8 GPNMB NRN1 COL14A1 TFPI CAMK2N1 WIPI1 MXI1 AHNAK2 MAGEA6 MGAT4B PLA2G2A SLC35E2B
DCN HBP1 FN1 TPP1 TNFRSF10B MAGEA3 ADH1B IFI44L TSPAN4 SLC67A1 NR4A2 FYCO1 GRN MVP DGLUCY ORAI3 EPHA3 LGALS3BP MX2 SQSTM1 EEF1A2 BMP4 TCEAL4 PAN2 TM4SF1
MX1 RPL28 SPATA20 CUTA GPR137B ZNF277 SULT1A1 CPQ HIGD2A H2AC6 SELENBP1 TFPI2 BEX4 OSBPL1A

Decreased expression (97):
AK4, ANP32E, ASF1B, ATAD2, AURKA, BARD1, BASP1, BIRC5, BUB1, CCNA2, CCNF, CDC25A, CDC6, CDCA8, CDH3, CDKN3, CENPU, CEP55, CSTA, CYP1B1, DBF4, DDIT4, DEFB1, DLGAP5, DTL,
ESR1, EXO1, FABP5, FEN1, FGFR3, GCLM, GINS1, GINS2, GMNN, GSTP1, GTSE1, HELLS, HJURP, HMGB1, HSPA14, ITGAE, KIF14, KIF18B, KIF20A, KLHL7, KRT14, KRT5, LMNB1, LMNB2, LTF,
MAD2L1, MCM10, MCM5, MCM6, MKI67, MLLT11, MYB, MYBL1, MYBL2, NAT1, NCAPG, NLRP2, NUSAP1, PFKFB3, POLE2, POLE3, PROM1, PRPF4, PSAT1, PTBP3, RAD54B, RGS2, RRM2, S100A8, S100A9,
SEPHS1, SFN, SHCBP1, SKP2, SLC2A5, SMC2, SPC25, SRGN, SRSF7, STIL, SUV39H1, TMPO, TOP2A, TPM4, TPX2, TRIP13, TUBB2A, TUBB6, TUBG1, TXNDC9, VRK1, XIST
